Gene list: MCF7 AVAGACESTAT 1ΜM 24H
Species: Homo sapiens
Database: Enrichr library Sciplex Drug Perturbation Signatures 2025
Set type: genes differentially expressed after treatment with a drug or compound
Resource: https://jaspar.elixir.no/

Up-regulated or higher (500):
ABCA2, ABHD12, ABL1, ABL2, ACIN1, ACSF2, ACTN4, ACTR2, ADAR, ADARB1, ADCY8, ADNP, AGAP1, AGPAT3, ANKRD50, APOLD1, ARF1, ARHGAP1, ARHGAP11B, ARHGAP35, ARHGDIA, ARID2, ARIH1, ARPC1B, ARPC4-TTLL3,
ARPP19, ARRDC1, ASH1L, ASTN2, ATAD2, ATP2A3, ATP2C2, ATP6V1G1, ATP9A, ATXN1, ATXN2, ATXN2L, AUTS2, BARD1, BASP1, BAZ1B, BCAS3, BCAS4, BLTP2, BMAL2, BMPR1A, BRCA1, BRI3BP, BRIP1, CA12,
CALM1, CALM2, CAMKMT, CANT1, CANX, CAPNS1, CAPZA1, CBX5, CCNB1, CCSER2, CDK6, CELF1, CEMIP2, CENPB, CENPP, CEP78, CFAP97D1, CHD8, CHKA, CHMP1A, CKAP2, CKAP5, CLDN3, CLDN4, CLTA,
CLTC, CMYA5, COBL, COBLL1, COL12A1, COQ10B, COX5B, CREBBP, CSE1L, CTNNA1, CTNND2, CTSD, CUEDC1, CUL3, CUX1, CYB561, CYRIB, DCAF5, DCP1A, DDI2, DDX42, DDX5, DENR, DGKH, DHDDS,
DHTKD1, DHX29, DIAPH1, DIP2A, DNAJC3, DNAJC5, DNM2, DPYD, DSCAM, DTNA, DUSP16, DYM, EEA1, EIF1, EIF2AK2, EIF4B, EIF4G1, EIF5AL1, EMSY, ENO1, EPB41L5, EPC2, EPHB4, ERBB4, ERC2,
ERH, ERN1, ESF1, ESR1, EVL, FAF1, FAM168A, FAM174B, FANCA, FANCL, FASN, FBH1, FBXO11, FDPS, FGD4, FIGN, FIS1, FLNA, FNBP4, FOXA1, FZR1, GAPDH, GAPVD1, GATA3, GATAD2B,
GEN1, GLG1, GMDS, GMPS, GNA12, GNB1, GNGT1, GNPDA1, GNPNAT1, GOLGA2, GPAA1, GPATCH2, GPR137C, GRB2, GSK3B, GSTCD, GTF2H3, H3-3B, HECTD1, HELLS, HELZ, HIPK2, HLCS, HMCN1, HMGCR,
HNRNPH3, HP1BP3, HSCB, HSP90AA1, HSP90AB1, HSPD1, HSPH1, HTATSF1, IDE, IFI27, IFI6, INIP, IQGAP1, IRS1, ISG15, ISG20L2, ITCH, ITGB4, ITGB5, ITPK1, JARID2, JMJD1C, KANSL1, KCNK6, KDELR1,
KDM2A, KDM3B, KHDC4, KHDRBS1, KIF14, KLHL27, KPNB1, KRT19, KRT8, KYAT1, LARGE1, LARP1, LARP7, LATS2, LCOR, LDLR, LEO1, LGALS3, LGALS3BP, LIN52, LLGL2, LMBR1, LMNB1, LOC112694756, LONRF2,
LRP5, LRP8, LRPAP1, LY6E, MACC1, MACF1, MAL2, MAN1A2, MAPKAP1, MAST4, MB21D2, MDGA2, MDK, MDM4, MED12L, MED13, MED13L, METTL2A, METTL9, MGAT5, MICAL3, MIS18BP1, MKI67, MLEC, MORC2,
MRPL48, MSH3, MVD, MYADM, MYH10, MYO1E, MYOF, NAV1, NBAS, NBEAL1, NBPF15, NCAM2, NCAPG2, NCOA3, NCOA6, NDUFS1, NEK7, NEMP1, NFATC3, NFIB, NFX1, NPLOC4, NRP1, NSD1, NSD2,
NT5C2, NUBP2, NUCKS1, NUFIP2, NUP107, NUP160, NUP88, NUSAP1, ORAI2, OS9, OSBP2, P4HB, PAPSS2, PARN, PBX1, PCSK6, PDIA6, PDS5A, PDXDC1, PGRMC2, PHACTR2, PHLPP2, PHTF2, PIK3CB, PKM,
PKP4, PLCB1, PLCB4, PLEC, PLEKHB2, PLEKHG2, PNKP, POLDIP3, POTEF, PPA1, PPIB, PPM1D, PPP2R2A, PPP3CA, PPP6R3, PRC1, PREX1, PRKAR2A, PRKCA, PRKCSH, PRKD2, PRKDC, PRR11, PRRC2C, PRRT3,
PSMA3, PSMA5, PSMA7, PSMB5, PSMB7, PSMD6, PTGES3, PTK2, PTPN1, PTPN12, PTPRA, PTPRG, PTPRS, PTTG1IP, PXDN, QRICH1, RAB10, RAB11FIP1, RAB3GAP1, RAD21, RAD23B, RAD9A, RALGAPA1, RANBP17, RANBP2,
RARS1, RBBP5, RBM15, RBM3, RDX, REV3L, RFC2, RHPN2, RILPL1, RNASE1, RNASE3, RNF216, ROBO1, RPL11, RPL6, RPS12, RPS2, RPS6KB1, RRM1, RUBCN, SAMD12, SCAI, SEL1L, SELENOI, SENP5,
SET, SETD5, SF3B1, SGCG, SH3D19, SH3RF1, SHMT1, SKA2, SLC12A2, SLC1A5, SLC25A1, SLC25A15, SLC37A1, SLC38A1, SLC7A2, SLF2, SMAP1, SMC1A, SMC4, SMIM14, SMYD3, SNX14, SNX24, SON, SORT1,
SPAG9, SPATS2L, SPDEF, SPIDR, SPPL2A, SPPL3, SPTAN1, SPTLC2, SPTSSB, SQLE, SRFBP1, SRSF4, SSBP2, ST14, STARD10, STAT1, STAU1, STK39, STRBP, SURF1, SUZ12, SYAP1, SYNE2, SYT1, SYTL2,
TBC1D5, TBC1D9, TBC1D9B, TBK1, TBL1X, TEX2, THOC2, TLE1, TMEM120B, TMEM127, TMPRSS4, TMTC2, TOB1, TOM1L1, TOP1, TPD52L1, TPI1, TPR, TPST1, TPX2, TRAPPC10, TRIM37, TRIP12, TSC22D2, TSLIG1,
TSPAN15, TSTD1, TUBB, TUBB4B, TUBD1, TYW1B, U2SURP, UBA52, UBE2E2, UBE2L3, UBE3A, UBE3D, UBL4A, UGCG, UGDH, USF3, USP1, VAPB, VAV3, VDAC1, VEZF1, VEZT, VHL, VPS72, VRK1,
WAPL, WDR4, WDR59, WWP1, XIAP, XRCC5, YARS1, YBX3, YME1L1, YTHDF3, YWHAB, YWHAE, ZC3HAV1, ZFP64, ZFR, ZFX, ZMAT3, ZMYM2, ZNF106, ZNF207, ZNF217, ZNF254, ZNF407, ZNF91, ZNFX1

Down-regulated or lower (499):
PSMB1, DPM2, SEC31A, PTPN3, DOCK9, ABHD2, SMYD2, ARID5B, ARHGAP24, ZSWIM5, DENND4A, BBX, TGFB2, PAN3, CDC42BPB, SEMA3C, WWOX, ARHGAP10, MECOM, SLC2A10, NCKAP1, XYLT1, PLXNA4, DMXL1, TRPM7,
LRSAM1, PPM1G, PPP1R13B, EVI5, UBE2D2, RPS8, ANKRD17, KIAA1217, FLNB, BMPR2, RPL21, TBL1XR1, CADM1, ERGIC1, PRLR, KAT6B, MEF2A, LDLRAD4, FBXW8, TBCA, LRP1B, CERCAM, SKIL, SLC4A2, PCNX1,
SMURF2, GNAS, RPAP2, NPNT, SATB2, BCL2, SSR4, TRPS1, CFAP161, MAP2K5, MACROH2A1, FOCAD, SHPRH, SYNJ2, KMT2A, AOPEP, PLCXD3, FASTKD4, PACS1, ANKIB1, PHACTR4, UPF3B, TMCC1, GRHL2, CSDE1,
UBC, BCR, BTBD7, TNKS2, USP3, LPCAT1, AP3B1, PPP3CB, WDR70, SVIL, ZNF644, LOC102724023, RPL30, RHOC, APBB2, NSMAF, FXYD3, RPS6KA5, RPL14, ZNF83, DOCK1, PRKG1, AGR2, MTUS1, EAPP,
NAP1L4, EXOC6B, PBX3, NOP53, SHTN1, AKAP9, ELOB, INPP4B, ZNF785, PPM1H, JAK2, RPL23A, IBTK, HS6ST3, SPICE1, CDC42BPA, FCHO2, DNM3, OSBPL6, FRYL, NEBL, DSPP, RAB40C, ANO10, TSC22D1,
SETD3, KIAA1671, COX6C, FOXK2, EEIG1, PTPRK, RABGAP1, BOD1L1, STYXL1, PRPF38B, SMARCB1, AMZ1, HSPB1, SYNGR2, BICDL2, RPL10A, ERRFI1, PLXDC2, RGS6, SYCP2, DCAF16, MECP2, ZFAND3, TANC2, ST6GALNAC2,
MMAB, PABPC1, KIF5B, NMD3, ZDHHC7, BTN3A3, MPP7, RHOD, ARL15, MREG, MLXIP, SENP6, UVRAG, TOP2B, CTNNB1, TPM4, VPS45, RPS6, B4GALT1, DNMBP, RABEP1, NIBAN2, PTPN9, SETD2, MUC16,
WASF2, SLC25A21, ELAPOR1, PRKD1, PAWR, FAXDC2, MTMR3, MAML3, MLLT3, SLC6A4, RABGAP1L, IGSF1, MRTFA, TNRC6A, LAPTM4A, TMBIM6, FBXL20, HOOK3, KIAA0586, ORC3, NECTIN2, SLC4A7, GON4L, COG6, SHROOM2,
SNRPA1, IGFBP5, ARHGAP26, SCUBE2, GFRA1, MLPH, MKLN1, SASH1, PHF21A, CMBL, MBD5, LRRC69, PDSS2, CFDP1, TUFM, COL5A1, RPS28, SNRNP200, ITPRID2, ARID3A, SPTBN2, CCSER1, RCL1, SPG11, VAV2,
SIK3, CDH15, PPP1R13L, HIF1A, NHS, RPL3, VMP1, PTP4A2, CLSTN2, CRADD, MCFD2, TYW1, BSG, PLOD2, ARPC5L, APOD, SPATS2, MTSS1, CSTPP1, RFX7, RPS9, SGMS1, LRCH3, DST, MGP,
RPRD2, TMED8, SRPK2, ANKS1B, RACK1, NUAK1, NUP210L, TLK2, PMEPA1, FHIP1A, XBP1, CPA6, VPS13B, BRWD1, CDR2, YY1AP1, BAZ2B, CLASP1, ZNF260, KLC1, SUPT20H, ITGAV, PTOV1, NCOR1, MARCKSL1,
PHC3, ABCA5, PAFAH1B1, ANK3, ABCC5, STX17, MLLT10, GET3, HIVEP3, PSMC5, TNRC6B, MALRD1, RPL7, STK24, RASGRP1, SMARCC2, RPS25, HUWE1, PIEZO1, THBS1, USP8, SNX1, SIL1, PUM2, TTLL10,
ZCCHC7, CELSR1, SDK1, NHP2, GALNT6, ITGB6, HOOK2, SPTBN1, TFF3, NFAT5, MAGED2, COL4A5, GNA14, PNISR, MCM9, UBTF, CD9, RERG, MRPL20, CTTNBP2NL, GTF2IRD1, RPL39, MACROD2, TACC1, TMEM150C,
LRBA, RPLP0, SNTB2, SLC24A3, QKI, THOC7, TENM3, MTG2, CXXC5, CHPF, RPL29, ANO6, DENND1A, RPS11, NDUFAF6, SPOPL, GRN, THSD4, HDGFL3, EEF2, TBC1D2B, DAAM1, SCAF11, HDAC8, KRT18,
SHANK2, VOPP1, PRKCI, AKAP13, UBR5, EXOC4, PARD3, FANCC, RPLP1, MYB, ZFAND6, TDRD1, PITPNC1, ADGRV1, DSG2, NUMB, TSTD2, JUP, MZT2B, PDS5B, CAMK1D, CTDSPL2, WIPF1, MAP3K20, RNF130,
NRCAM, KDM5B, VPS26C, GPRC5A, RBL2, AP2S1, LPP, TFF1, EDRF1, MSI2, CD59, EMP2, N4BP2L2, RANBP9, SESN1, ERBIN, CELSR2, NT5DC1, EIF3G, RORA, KTN1, CACNA1C, MAVS, BMERB1, FOXO1,
APPBP2, BFAR, NOTCH3, XPO4, LRP10, SRRM2, MAP2K4, MARCHF6, EHD1, BBS9, TCERG1, TM7SF2, ZNF623, LITAF, ATP5MF, ZNRF1, SLC39A6, ATP6V1H, LRRC58, SOX4, TPM1, HS3ST3A1, RPS4X, YWHAZ, PCBP3,
HADHA, HOMER2, SYNRG, TCEAL4, IMMP2L, RAD51B, NRIP1, RPS16, MAP7, UQCR11, BICRAL, R3HDM2, CAV1, UCP2, CEP95, SRGAP1, ESRP1, RPL31, PPP6R2, SLMAP, MAP3K1, ZBTB4, RPS10, TXN2, WDFY3,
ZNF292, TIMP3, MON2, UBL3, RPRD1A, RBM6, CTCF, ARMH4, COA1, RMND5B, ARID1B, NCOR2, SACK1B, HACD2, ATRAID, NAA35, SLC25A25, HEATR1, SERPINA3, TTC3, PHLDA3, PALLD, FOXP1, IGF1R, GALNT10,
YIPF4, USP32, NAALADL2, ESCO1, RPL37A, PHF14, ADCY1, AGO3, IL27RA, N4BP3, ATXN7L1, EMC10, AREG, GPBP1L1, PRKAG2, GREB1, SIPA1L1, NCKAP5, ARHGEF9, PARD6B, TET2, FTSJ3, KLHL28, SCARB2
